Organism: Mus musculus (genes given as human orthologs)
Source: ChEA3 benchmark signatures
Content: genes that go down after a single transcription factor is knocked out, knocked down or overexpressed (GEO study)

Genes (233):
RCBTB1, CCN3, TMEM255A, RNF144A, SCPEP1, KIF21B, ANO3, CTNNA1, TDRKH, KLF12, CD80, STXBP6, BCL2, B3GNT5, LRRTM2, PAFAH1B3, PIK3R3, GPHN, MCTP2, MAGEF1, GRIA3, PRAF2, SLITRK3, XIST, CSGALNACT2,
ZMAT3, HMCES, TIPARP, EPHX1, GFRA1, SELL, NR4A1, RETREG1, DCLK2, EMB, SLC9A7, COX7A1, RGMB, DEF6, ARHGEF9, PHLDA3, SATB1, GPM6A, GRB10, CDKN2A, GAS7, CD53, NIBAN3, KCNG1, SEPTIN10,
ANXA5, PLD4, PAM, LHX2, MID1, MGAT4A, ARMCX3, KIRREL1, PRELID2, PRDM8, PIM2, FLT3, BMPR1A, S100A11, RCAN2, CARD6, CAPN2, SNX10, SPI1, RPP25, KIFAP3, CXCR4, GAPT, OTULINL, RAG2,
SPIRE1, MYL4, TMEM74, PLXDC2, NT5E, BFSP2, RFTN1, SERPINE2, TSPAN2, PHACTR2, PLXNC1, ZDHHC2, EGR1, PALS1, ADGRA3, USP53, CMPK2, ACSS2, CASD1, MAP3K5, SH2D5, LRRC4C, CAPG, USP11, AGPAT4,
NEU1, LRRC28, RABGAP1L, VOPP1, INPP5F, SV2A, PLXDC1, DYRK3, CTSS, IL2RA, STK39, AIM2, IGF2BP3, LHFPL6, PRRG4, BBC3, LY6D, CASK, NKD2, PSRC1, RYK, TNFSF8, KCNA5, IGFBP4, TSPAN3,
RNF130, ANO10, LDLRAD3, GSTK1, SULT1D1P, CD74, GADD45B, CSNK1E, LARGE1, BTG2, CUL7, IRS1, B4GALNT4, KLRD1, NOVA1, EDA2R, TNFRSF19, SYT11, SNORD118, BACH2, EPHA2, COL5A2, SYT1, UCHL1, PIK3R5,
TMEM108, CDKL5, TMED3, ERN1, DHRS3, LGMN, AHCYL2, COBLL1, CYTH3, MILR1, TBXA2R, AHRR, KYNU, INKA2, RAG1, BCAR3, FGD2, KCNA3, AIRN, TMEM163, LGALS3BP, EEIG2, IFITM1, MFSD2A, RGS10,
RRAGD, PLA2G4A, RNASE6, CD22, RASSF2, RPS6KA1, BCHE, ZSWIM6, TMEM98, ID3, SLC16A14, DDC, ST3GAL5, ADAM19, PTAFR, CLIC6, PLXNA3, S100A10, ABCC1, IFITM3, BCL2L1, RAMP1, NFKBIZ, FCRLA, IL1R2,
BMPR2, NKAIN1, IQGAP2, MREG, MAP6, CRIM1, BAHCC1, LGALS1, GNAI1, KCNK5, SAMD9L, ARSK, NIBAN2, SMAD3, EMP3, PGF, BHLHE40, VRTN, MYO5A, CRHBP, CD96, CHST15, PVT1, UST, GAREM1,
PTPRS, ZNF318, SEMA4B, TREM1, H19, ANGPTL2, ENDOU, ALDH2

Experiment: BACH2 KO MOUSE GSE30883 CREEDSID GENE 2701 DOWN
